Organism: Homo sapiens
Source: Enrichr library Disease Perturbations from GEO
Set type: genes differentially expressed in disease samples or models against controls
Resource: http://www.ncbi.nlm.nih.gov/geo/

Up-regulated or higher (157):
PRC1, NUSAP1, CTPS1, CLGN, GJB2, MKI67, ZWINT, PIMREG, NKAIN1, PRAME, SLC44A4, RND1, KMO, CDC20, KIF2C, CLEC3A, APOBEC3B, INSM1, KIF4A, BUB1B, TRIP13, UBE2T, KPNA2, CEACAM5, OLR1,
CEP55, CCNB1, KIF11, UHRF1, CENPA, EZH2, PAFAH1B3, SYT1, CDC7, TLCD1, PNP, CDCA3, NPY5R, TPX2, UBE2S, AURKA, LRRC15, IFI6, EEF1A2, ADAMDEC1, MMP10, NEK2, RMI2, CENPF, TOP2A,
LOC100506979, SPAG1, COL5A2, KIF14, CKS2, NMU, FN1, GAS2L3, KISS1R, CDCA8, S100P, ANLN, PLPP4, NUF2, CCNE2, TTK, TPRG1, CDK1, PVALB, KIF20A, GINS1, COMP, HJURP, PBK, SYNGR3,
NCAPG, DTL, DEPDC1, NDC80, SLC16A6, RACGAP1, COL5A1, PCLAF, CDKN3, FNDC1, CDCA5, ASPM, RAB26, MMP13, FAP, CENPE, CTHRC1, ISG15, TNFSF4, SPECC1L, GPRC5A, MAD2L1, COX6C, ENO2, INHBA,
LMNB1, UBE2C, SYT13, CXCL10, HMMR, CEACAM6, LOC101929504, BEX1, COL10A1, MFAP2, S100A14, PRSS2, MYBL2, DLGAP5, RUMY4, SULF1, OIP5, ZNF367, BLM, CMPK2, APLP1, H3C10, ECM1, RAD51AP1, MMP1,
PMAIP1, MMP11, TNNT1, KIF18B, COL11A1, HMGB3, FANCI, FOXM1, RNF139-DT, TRIM59, ASF1B, TACC3, RSAD2, SPAG5, ACOX2, CTXN1, KCNJ3, MELK, FCGR1BP, HMOX1, SACK1D, S100A7, CCNA2, KIF15, CCN4,
CXCL9, RRM2, ARNT2, AGT, MMP9, BMPR1B, PTTG1

Down-regulated or lower (443):
ABCA6, ABCA9, ACKR1, ACSM3, ACTA2, ACTG2, ADAMTS1, ADAMTS5, ADAMTS9-AS2, ADD3, ADH1B, ADH1C, ADHFE1, ADIPOQ, AFAP1L2, AK5, AKR1C3, ALDH1A1, ALDH1A3, ALKAL2, ALOX15B, AMIGO2, AMOTL2, AMT, ANKRD29,
ANKRD30A, ANKRD35, ANO1, ANXA1, ANXA3, ANXA8, AOC3, AOX1, APCDD1, APOD, ARHGAP19, ARHGAP36, ARID5A, ARL4A, ATF3, AZGP1, BBOX1, BOC, C16orf89, C1orf116, C8orf88, CA4, CALML3, CAPN11, CAPN6,
CARMN, CAV1, CAVIN1, CAVIN2, CBX7, CCDC3, CCDC8, CCL14, CCL21, CCL28, CCN1, CD200, CD302, CD34, CDC42EP5, CDH3, CDO1, CES1, CFD, CFH, CFI, CHI3L1, CHPT1, CHRDL1, CITED1,
CLDN11, CLDN5, CLDN8, CLEC3B, CMTM7, CNN1, COBL, COL17A1, COL6A6, CRACR2B, CRIM1, CRISPLD1, CRYAB, CSRP1, CSTA, CTF1, CTSG, CX3CL1, CXCL12, CXCL14, CYP26A1, CYP2J2, CYP39A1, CYYR1, DAAM2,
DCN, DEFB1, DENND2B, DIRAS3, DLK1, DMKN, DPT, DPYSL2, DSC3, DSG3, EBF1, ECHDC3, ECRG4, EDN3, EGF, EGFLAM, EGR1, EGR2, EGR3, EHF, ELF5, ELOVL7, EMCN, ENPP2, ENTREP1,
EPHX2, EVA1C, F3, FABP4, FABP7, FAM107A, FAT2, FBLN5, FCGBP, FGF1, FGF2, FHL1, FHOD3, FMO1, FMO2, FOLR1, FOS, FOSB, FRZB, FTO, FXYD1, FXYD6, FZD1, FZD7, G0S2,
GABRE, GABRP, GAS1, GAS6, GEM, GGTA1P, GHR, GLT8D2, GNAI1, GOLGA8B, GPC3, GPIHBP1, GPM6B, GPRASP1, GPRASP2, GPX3, GRAMD2A, GRAMD2B, GRHL1, GSTM1, GSTM2, GSTM5, GSTP1, GSTT2, HAS3,
HBA1, HBB, HCAR3, HLF, HMGCS2, HOXA3, HOXA5, HOXA9, HPGD, HSD17B2, HSPB2, HSPB6, HYMAI, ID1, ID4, IFFO2, IGF1, IGF2, IGFBP6, IGKV4-1, IGSF10, IL17B, IL17RD, IL33, INHBB,
INMT, IRX1, IRX4, ITGA10, ITGA7, ITIH2, ITIH5, ITM2A, JAM2, JCHAIN, KCNMB1, KCNN4, KCTD14, KIT, KLF4, KLHL13, KLK5, KLK6, KLK7, KRT14, KRT15, KRT17, KRT23, KRT5, KRT6B,
LAMA2, LAMB3, LEP, LGR6, LHFPL6, LIFR, LINC01088, LMOD1, LOC100131541, LOC100131993, LOC100288911, LOC100505614, LOC100507248, LOC100507273, LOC202025, LPL, LRRN4CL, LTBP2, LTF, LY75, LYVE1, MAB21L1, MAMDC2, MAML2, MATN2,
MEIS2, MEOX1, MFAP4, MGP, MIA, MICU3, MID1, MIR100HG, MIR205HG, MIR30C2, MME, MMP7, MPPED2, MRC1, MT1M, MUC15, MUCL1, MXI1, MYBPC1, MYH11, MYL9, MYLK, NDN, NDNF, NDRG2,
NFIB, NGFR, NIBAN1, NLRP2, NR2F1, NR3C2, NRN1, NTF4, NTN4, NTRK2, OGN, OLFM4, OLFML1, OLFML2A, OLFML3, OPRPN, OSR1, OXTR, PAK3, PAMR1, PCDH18, PCDHGA9, PCOLCE2, PDE2A, PDGFA,
PDGFD, PDGFRL, PDLIM1, PDLIM3, PDZK1, PDZK1IP1, PEG3, PELI1, PELI2, PENK, PHYHD1, PI15, PIGR, PIK3C2G, PIP, PKD2, PLA2G4A, PLAGL1, PLEKHA4, PLIN1, PLIN4, PLPP3, PLSCR4, PLTP, PON3,
PPARG, PPL, PPP1R14A, PRIMA1, PRNP, PROM1, PROS1, PTGDS, PTGS2, PTHLH, PTN, PTPN14, PTPRZ1, RAI2, RARRES1, RASD1, RASSF6, RBMS3, RBP4, RBP7, RCAN1, RELN, RERGL, RGMA, RGS2,
RND3, RNF128, RNF150, RNF39, ROPN1, ROPN1B, RSPO3, SAA2, SAMD5, SASH1, SCARA5, SCGB1D2, SCGB2A1, SCGB2A2, SCGB3A1, SCN4B, SCRG1, SCUBE2, SEMA3G, SEMA5A, SERHL, SERHL2, SERPINB5, SERPING1, SFRP1,
SGCE, SH3BGRL2, SHE, SLC27A6, SLC28A3, SLC6A14, SLC7A3, SLIT2, SLPI, SMIM10L2B, SOCS2, SOD3, SOSTDC1, SOX10, SPARCL1, SPRY2, SRPX, STAC2, STC2, SYNM, TAC1, TAGLN, TCEAL2, TCEAL7, TCF7L1,
TCF7L2, TCN1, TENM2, TENT5B, TESC, TFAP2C, TFPI2, TGFBR2, TGFBR3, THRSP, TIMP4, TM4SF18, TMEM100, TMEM178A, TMEM220, TMEM255A, TMEM98, TMTC1, TNN, TNNI2, TNXB, TRIL, TRIM29, TSHZ2, TSPAN6,
TSPAN7, TSPAN8, TTYH1, TXNIP, UGT2B28, VEGFD, VIPR1, VTCN1, WASF3, WIF1, WLS, XDH, ZBTB16, ZNF204P, ZNF334, ZNF385B, ZNF521, ZNF662

Set: breast cancer DOID-1612 human GSE3744 sample 978
Study: GSE3744
